Gene list: respiratory syncytial virus (RSV)_human_bronchial epithelial cells_GDS2023_microbe:179
Species: Homo sapiens
Database: Enrichr library Microbe Perturbations from GEO
Study: GDS2023
Set type: genes differentially expressed after infection
Resource: http://www.ncbi.nlm.nih.gov/geo/

Up-regulated or higher (206):
PPP1R15A, TMBIM1, HLA-A, FOXQ1, SNAI2, PRDX1, RPL36A, RPLP0, POLR2G, HSPB1, NR1D1, TPI1, ALDH3A1, ANXA2P2, FTH1P5, CNBP, KRT17, NFIL3, NFKBIA, RAB13, ADM, RND3, PFDN2, PGAM1, KRT16,
SLC7A5, BHLHE40, TKT, RPL39, UBA52, RPS17, ACTB, RPL23A, EIF3I, PTTG1, LRRC8A, NME1-NME2, SHC1, TNFRSF6B, PEDS1-UBE2V1, SERPINE1, BASP1, SPRR1A, RPS16, SLC25A1, RPL19, GADD45A, MT1H, FBL, RPL27,
ECM1, UBC, ANXA2, HMGA1, ARF5, RPL10A, SF3B5, DKK1, HK1, FTH1, HNRNPA1P10, ZFP36L2, DUSP10, LGALS3, IGFBP2, RPL29, CAPG, CNN2, RPS23, AKR1C1, NHP2, SFN, RHCG, IFNGR2, IGF2BP2,
PKM, GARS1, RPS20, TRAP1, RIN1, AQP3, RGS2, KRT5, PRDX5, RPL13A, KRT6C, SERPINH1, CD99, RPL17, AVPI1, ERP29, CSTA, AKT1, SNHG8, ATP6AP1, TFAP2A, RPS3, SPINT2, SGK1, RPS9,
ABHD17C, NXN, ZNF385A, SULF2, LDHB, RPL14, ALDOA, DCAF6, RAB1B, CSTB, KLF4, S100A8, ZFP36, AARS1, RPS5, SSR4, BCL7C, RPL8, ODC1, DPH5, RPL34, FHL2, SNHG29, THOC3, COX4I1,
DDIT3, TMA7, PLAU, GPX1, RPL12, SDC1, UPP1, SH3BGRL3, S100A16, PSMD2, EEF2, SLC25A6, RPL13AP6, LGALS1, EIF3D, TRIP10, CDIPT, IFITM3, LTAP1, NDUFS2, PARK7, DDB2, ARL4A, CEBPD, TMSB10,
SQOR, GABARAP, FTL, YBX1, CDH3, PPL, EIF3L, SRP14, MIF, IFITM2, SPAG7, CKMT1A, ALDH1A3, CDC25B, SLC3A2, ATF4, UQCRC1, SNX17, ADRB2, PFN2, CEBPB, NUPR1, RPL13, ARL4C, GCLC,
G0S2, ITGB5, MT-ND4, TRIB3, GSTP1, SIK1, TUBA1C, CAPNS1, NOP10, SLC25A5, KLF5, TNFAIP3, IL20RB, CCT7, PPDPF, RPL3, NDRG1, DUSP5, GPX3, RPLP0P6, ATP5F1B, RPL4, PSAP, MT1X, ANP32B,
F3, EEF1G, RPS18, KRT14, DDIT4, PABPC1

Down-regulated or lower (394):
FN1, POM121C, TAF7, SON, RAB8A, DEK, DYNLL1, ACSS2, HDAC1, TSPAN1, FAT1, CCT3, CBX3, WDR45B, ABITRAM, SLC25A32, TMEM123, JPT1, SELENOF, PITPNB, KRTAP2-3, ZNG1A, CD164, SERPINB2, PKD1P1,
BSG, MYADM, NDUFC2, EIF4A3, PTRH2, SRSF7, PSMA4, ID1, MT-CO3, DSP, RNF167, ITPKC, SOX7, PCNA, RPL9, NBPF14, UBE2E1, NDUFB9, ZDHHC7, TM2D2, ABCE1, SLK, IER2, CCDC6, HSPE1,
ZMPSTE24, GJB2, DSC2, COXFA4, TRMT10C, GMFB, PTBP3, TRIAP1, SURF4, YAP1, TMED2, PSMC1, CCT2, DDX21, CDK2AP1, DDX5, HMGCR, RAB5IF, KDELR2, TIGAR, TRA2B, RRAGA, TUBB4B, GBE1, SRP19,
EIF4G1, AHNAK, C6orf62, REEP3, PRKAR1A, SOWAHC, CANX, TTYH3, NOP58, TGFA, TXN, BRMS1, RPL30, PSME3, SMIM30, TTC19, VCL, SNRPC, TUBB6, PRELID1, RPS29, RAP1B, PAM, CFAP20, HSPA1B,
LYPLA1, EFNB2, SEC31B, ITM2B, AQP12B, TMEM98, MT-CO2, FLNB, SEM1, HNRNPH1, EEF1B2, TOMM5, SETP4, CCND1, ACTN4, IGBP1, CDH1, CALM1, KANSL2, MYD88, IRF2BPL, MRPS21, TUBB3, AHNAK2, TMEM40,
SMS, NETO2, ANXA8, LYPLA2P1, COX6C, TCEAL9, IL1B, FDFT1, ASH2L, TUFT1, GM2A, SEC16A, USP14, MLLT11, UQCRH, PTHLH, TM9SF2, ETS1, CTR9, POMP, ACAT2, RNF4, RTN4, PEDS1, CCDC47,
HACD2, HSP90B1, RALB, ARPC1A, OAT, CD24, GPRC5A, MATR3, CAV1, PALM2AKAP2, MAL2, YME1L1, TMEM14B, FST, NRIP1, TFPI2, REEP5, CLSTN1, NBPF15, LDLR, SEC61A1, SUPT16H, KTN1, NORAD, EFR3A,
ORMDL2, AP2M1, TENM2, MANF, VCP, TUBA3C, UTP3, TMED7, NCOA4, IDI1, MIR22HG, HERPUD1, HMGB3P1, ARL6IP5, DHCR24, TMEM14C, FADS2, CRELD2, DPM1, RPS8, ANXA3, RPL22L1, DDOST, ARF4, INSIG1,
CRK, SLC52A2, SUMO2, PRNP, BAG3, SLIRP, C1QBP, KPNA2, MMP14, SUB1, ADAM9, MYL12A, YTHDF2, SRSF6, SYNGR2, CYP51A1, HSPA1A, H2AZ1, ETF1, RPS14P3, GLUL, SRSF2, BZW1, SYNCRIP, CEACAM6,
SRSF3, NAA50, SEMA3C, ITGA2, SERF2, THBS1, ZC3H12A, IRAK1, RPL7, POP5, TNS4, ABRACL, LSM1, PDLIM1, EIF5, PTGES3, COL7A1, MIR1244-3, SCD, ATP13A3, G3BP2, HIGD1A, TGFBI, NBPF10, TMEM154,
PSMD12, PLEC, AMIGO2, NPTN, KCTD12, EIF1AX, ARPC5L, CDCA4, WASHC5, SRP9, HSP90AA1, FABP5, APP, CAVIN1, CDC50A, ITGB6, CIAO2A, PPP1R14C, TMX1, TUBA1B, SNRPG, CPSF7, SERINC1, LSM7, YWHAZ,
ATP5IF1, LIN7C, SCOC, ITGA6, STXBP1, EIF3A, CHST15, GCSHP5, PLS3, BTBD1, ARHGAP1, FJX1, CDK6, PDIA6, SPRR2B, SRSF1, TMSB4X, IGF2R, HNRNPC, DNAJB1, RPL26, BCAP31, RCN2, STARD4, MITD1,
MRPL33, TMEM167A, KRT6B, GJA1, LAPTM4A, RPL26L1, TUBA1A, ZWINT, TOMM20, TPRKB, CAMSAP2, HYOU1, TMEM63B, DIAPH1, EIF4H, MICU2, PNP, B3GNT5, CFL1, TIMMDC1, JUNB, OAZ1, CCND2, TUBA4A, MALAT1,
NACA4P, GTF3C6, ACTR2, TJP1, DCPH1, GINS1, CYP27B1, HMGCS1, DUSP6, NEAT1, OPHN1, MMGT1, RPS4Y1, SELENOS, NCKAP1, COMMD8, LASP1, RAN, TAGLN2, MSMO1, SYPL1, AZIN1, PDCD10, EPCAM, RSL24D1,
TMED9, APEX1, MRFAP1, PFN1, PTMAP5, SEC61B, DDX3X, RGPD8, PRR34-AS1, PANK3, NET1, CAB39, INAVA, KLF10, TXNIP, CYCS, RAB12, C1orf116, FOSL1, GTPBP4, TUBB2A, SQLE, HSP90AB1, TNFRSF10B, TXNDC9,
DNAJA1, NBPF9, RPS13, SEC61G, SS18L2, FZD6, IER5, HSPA8, CYFIP1, NAE1, SLC71A3P, NOL7, FGFBP1, NBPF11, SNRPD2, ITGAV, COX20, CHMP5, IGFBP7
